Gene list: DL-thiorphan-2752
Species: Homo sapiens
Database: Enrichr library Old CMAP
Set type: genes differentially expressed after treatment with a drug or compound
Resource: http://www.broadinstitute.org/cmap/

Up-regulated or higher (100):
AAK1, ACP3, ALDOB, BAIAP3, BDNF, BGN, BMP5, BMP6, BTG2, CACTIN, CAMK1, CCL19, CD6, CDC42BPA, COL4A3, CTSF, CUL3, CYP2C9, DBT, DCBLD2, DNAI4, DOCK4, DRD2, E2F5, EGR1,
FADS2, FEZ2, FGF5, FOSL2, FRS3, GALNT3, GLP1R, GPLD1, HIVEP3, HS3ST2, HSF2BP, IFI44, IFT140, IL6ST, IQCK, KAT6A, KCNB1, KCNIP1, KCNMA1, KCNS1, KIAA0509, LHX2, LIMK1, LOC100286895, LOC100294391,
LOC91316, MAGEA6, MAGEB2, MAGOH2P, MAN1A2, MEAK7, MED16, MIOS, MTRF1L, MYOF, NOL10, NR3C2, OAS2, PALM, PAPPA2, PDE6B, PLTP, PNO1, PRAMEF10, PTPN12, PTPRN2, RAC2, RGS10, RGS12, RPS4Y1,
SDC2, SEMA3F, SFTPB, SH3PXD2A, SLC6A6, SLC8B1, SNTA1, STS, TBX19, TGM2, TK2, TNFRSF25, TPK1, TPMT, TRGV5, TUBA4B, USB1, VPS41, WDR55, WSCD1, XCR1, ZC3H7B, ZER1, ZNF197, ZNF280A

Down-regulated or lower (100):
AEN ALG9 ALKBH4 ARID3B ASB6 ASPSCR1 BICRA BRPF1 C1orf159 CDC73 CEACAM6 CEBPZ COPS7B CYB5R1 DAPP1 DDIT3 DNAAF2 EDC3 EFNA1 ELMO3 EPS8L2 ESRP2 ETAA1 FAAH FRG1
GINS4 GLS2 GRAMD4 HIRA HMOX1 IGFLR1 IL17RA IRF9 JADE1 KAT2A KCNN4 KDM5C KIFC1 KLHDC4 LOC100287590 LOC171220 LOC202181 LOC642236 LRP3 MAFB MELK MICALL1 MID1IP1 MINDY3 MOAP1
MRPL17 MUL1 MVD MXD3 MYBBP1A MYL5 NABP2 NCALD NIPAL2 NKRF ONECUT2 OR7E47P PCDHB8 PHACTR4 PILRB PLA2G12A PPIP5K1 PRR7 PTDSS2 RAB30 RBM42 REPIN1 RIBC2 RNF126P1 RNF19A
RPP14 SIDT1 SLC12A8 SLC35C1 SMG1 SNRPF SOAT1 STAG3 SUPT5H TAF6 THBS3 TNKS2 TRMT13 TSPAN5 TTC27 USP18 UTP6 WWC2 XK ZC3H12A ZNF324 ZNF34 ZNF652 ZNF668 ZW10
